Gene set: PDS5A
Organism: Homo sapiens
Source: Harmonizome dataset LINCS L1000 CMAP CRISPR Knockout Consensus Signatures
Set type: gene perturbation
Association: gene-gene associations by differential expression of gene A following perturbation of gene B
Measurement: gene expression by L1000 assay
PDS5 cohesin associated factor A. The protein encoded by this gene binds to the cohesin complex and associates with chromatin through most of the cell cycle. The encoded protein may play a role in regulating sister chromatid cohesion during mitosis. Two transcript variants encoding different isoforms have been found for this gene. [provided by RefSeq, May 2010] (NCBI Entrez Gene Database, 23244)
Link: https://ncbi.nlm.nih.gov/gene/23244

Increased expression (250):
FKBP1B, IGFBP5, TIMP3, CSF2RB, KCNJ16, PLBD1, ALCAM, IGF2BP3, CSGALNACT1, PBX1, CD9, GPNMB, RGS5, PLPP3, AHNAK2, NTS, SELL, KYNU, NELL1, GSDME, H2BC12, DYNLL1, G6PD, HOXC6, ACKR3,
CDCA4, RGS4, CXCL9, CXCL14, MAOA, LITAF, IGSF3, FXYD2, GSTM3, VWF, POSTN, CEL, LY75, NLRP2, HOXC10, L1CAM, H2AC6, TGM2, NDN, TMEM204, SLC7A7, F2R, ID3, FLT1, ANXA3,
GREM1, PLPP1, GIMAP4, TSC22D1, PKM, FADS1, TMSB15A, CDA, CSRP2, PKP1, TNS1, PALLD, IL2RG, NETO2, PKIG, ZNF423, BAG3, FBP1, GPX3, TMEM164, STOM, FGL2, AKR1B1, C1orf54, PLAT,
XIC, NCF2, LPAR1, MEN1, SPARC, AOPEP, FGR, BICC1, RASIP1, ACTA2, ZMIZ1, OLFML2A, RAPSN, CCL22, P2RY13, CHI3L1, NPY, ACP5, SORD, ALDH2, NFE2L2, THBD, MYLK, TNFSF10, JCHAIN,
SLC4A4, DEGS1, IL7R, RBPMS, LCP1, H1-0, NEBL, DYRK3, HSD17B4, GGT1, MARCKS, NEFH, NOTCH3, LEF1, ABCG2, CYP26B1, KIF5C, DUOX2, H2BC5, CCR7, FLNA, LBH, MEIS2, AVPI1, KCNJ2,
TRPM4, ODC1, COL9A3, LAMP3, ID1, FABP4, LRRN3, AOC1, BST2, SFRP1, PCGF2, FTO, ZNF580, C14orf132, C5AR1, FABP7, CRISPLD2, CCL18, TLE4, SELP, LOXL2, PENK, APOBEC3B, KRT1, ARF3,
VCL, ADM, DKK1, EFNB2, TGFB1I1, CREBL2, HTRA1, FSD1, ITGAX, PKD2, RAD23B, BASP1, ZFP36L1, CHST15, IL1RN, CCL17, APOLD1, TUFT1, LMCD1, ESD, CRIP1, P2RY14, UNC13B, MTARC1, PLA2G7,
TADA2A, PDLIM4, NDRG1, NBEA, SLA, MINK1, SLC31A2, CD74, FLRT3, TNS3, SV2A, RUBCNL, CERK, CDH1, LDB2, PRKCQ, MAFB, WIPF1, GNG10, CNTN1, CHRNA3, NOTCH1, TRIB2, DGKA, SEMA3G,
ZMAT3, RNF13, PRCP, SERINC5, PDLIM1, RDX, ISL1, RFC3, TAF10, ADGRL2, ANGPTL2, S100A12, TSPYL5, MSRA, AQP3, CST3, MFGE8, CD2, CD58, CAVIN3, CRIP2, GSTP1, LXN, SYNM, JAG1,
NES, OSBPL9, KCNK3, SKIC8, ABCA1, DPYSL3, GRAMD4, ATP6V1A, PBX3, DIO1, ANXA5, NANOG, FAM234B, TMT1A, XPA, SKAP2, PPDPF, VCAN, TUBA4A, SMCO4, DNASE1L3, COL9A2, PPP1R1A, ARHGAP29, TMEM47

Decreased expression (248):
PDS5A, DHRS2, NPIPB3, TDO2, WT1, GAPDH, CCL20, SELENOP, PITX3, CXCL2, GUCY2C, SLPI, CYTL1, SCGB2A1, TFF3, BAMBI, CXCL8, HS3ST1, STK10, ELANE, SLC39A8, SLC75A1, UBE2K, CA2, EMX2,
CLGN, TMEM33, ASS1, KLF6, MUC5B, GRPEL1, ESR1, NEAT1, ACSL5, SATB2, MAGEA3, SCGB1D2, RNASE1, PCGF3, PPFIA1, SCAF4, CEACAM5, MAP7, HSD17B2, COL2A1, FRYL, TUBB6, S100P, HOMER3, MEF2C,
ABCA8, KLF3-AS1, LGALS4, EXT1, DKFZP586I1420, GUF1, LIAS, OXTR, OGN, CFD, SEL1L3, PNN, TFPI2, GBP2, P4HB, ATP8B4, MCUB, ZFPM2, TOX3, DDX3Y, CD69, PIGG, CTTN, RPS4Y1, SERPINE2,
MAGEA12, CLU, ATP5ME, WFDC2, PRTN3, ADGRG2, TAF1D, GPR37, SERPINA5, GASK1B, TBC1D1, BPIFA1, CDKN2A, SCGB1A1, CADPS2, DHX15, FAM169A, DUSP6, DCLK1, MXD4, PTPN2, AZU1, KRT23, DUSP2, CKS2,
ZSCAN31, REV1, MED28, CCNB2, CXCL3, ZBTB20, STK26, IL20RA, PTBP3, MUC16, CTBP1, CLCA1, CXCR4, RFC1, WDR19, PAK1, ENC1, VPS13A, PWP2, VLDLR, GPM6B, PLPP2, COCH, RHOBTB3, TSPAN5,
TANK, CDS1, CYP3A5, NUPR1, SLC34A2, PDLIM5, PXDN, EGR3, SF3B5, HPGD, TPD52L1, TSEN2, GATA6, GLUL, MAGEA1, GLIPR1, ZNF91, BICD1, PLA2G2A, KLHL41, GAB2, PDCD2, EIF5B, EIF5, WDR1,
IARS1, ZDHHC11, KANK1, IFRD1, PDGFA, PLXNB1, WIF1, SLBP, RAP2A, GABPB1, MBOAT7, LRRC31, MSX1, AMDHD2, FGF9, SETD6, MYB, PPARG, NPTX2, BHLHE41, HIPK3, ZMYND8, HELZ, DPM3, NOP14,
OGT, PTPRD, LYST, JMJD6, NOTCH2NLA, SCGB2A2, CERS6, FCGBP, FKBP5, KRT20, OBSL1, ACYP2, ITPR1, ME2, ANKRD28, TIMM13, NFKBIA, MAEA, LAPTM4B, ANAPC1, CHI3L2, TCF12, SLN, GAREM1, RNF19A,
ZNF165, RAB11FIP2, SLC1A5, FLT3, CCZ1B, SYT1, NR4A2, PPP4C, GSAP, DUT, FAM3C, F3, MMP13, C1orf56, FGFR1, MRPL18, MKNK2, SCAND1, LSM7, IL6R, ATP2C2, ADAMTS5, CDK5R1, USO1, PAGE4,
RALGPS2, MED22, RUVBL1, BCAT1, HOXD1, RBM12B, SNTB1, ANKRD6, GNA11, NCAPG, MAP3K5, CHD7, SEPTIN4, FJX1, SLC12A2, CRABP2, RAB28, TMEM230, TBC1D31, ADAM28, ZNF277, ENPEP, CDC42EP4
